Gene set: Cladribine
Species: Homo sapiens
Database: Enrichr library LINCS L1000 Chem Pert Consensus Sigs
Set type: genes differentially expressed after treatment with a drug or compound
Resource: https://maayanlab.cloud/sigcom-lincs/#/Download

Up-regulated or higher (243):
AADAC, ABCC3, ACKR3, ACOT7, ACTA2, ACTG2, ADAMTS1, ADH1B, ADO, AGR2, AHNAK2, AKR1B1, AKR1B10, AKR1C3, ALDH1A3, ALOX5, AMIGO2, ANXA10, ANXA4, AP2M1, ARG2, ARHGAP29, ARNT2, ASPN, ATF3,
ATP6V1D, ATP6V1E1, BEX3, BEX4, BTG2, BTG3, CA2, CADM1, CAMK2N1, CARHSP1, CAV1, CAV2, CCND2, CCNE1, CCNE2, CD40, CD83, CDKN1A, CEACAM6, CFB, CHAC1, CHRDL1, CIB1, CLDN1, CLEC7A,
CLGN, CLTB, CNN1, COL14A1, CRISPLD2, CSTA, CTSK, CXCL10, CXCL11, CXCL13, CXCL14, CXCL2, CYB5R1, DAP, DCN, DDB2, DEFB1, DES, DGKA, DKK3, DNAJA3, DNAJC12, DTL, DUSP14, DUSP5,
DYRK3, E2F2, ECM2, EGR1, EGR2, EGR3, EIF1AY, EPHA2, F2RL1, F3, F5, FABP4, FAM111A, FAS, FBLN1, FDXR, FEN1, FGFR3, FHL1, FHL2, FILIP1L, FOSB, FXYD3, G0S2, GADD45A,
GBP1, GCH1, GCHFR, GCNT3, GDF15, GEM, GJA1, GPNMB, GPR87, GPX1, GPX3, GSDME, GSTM3, HERC5, HLA-DMB, HPGD, HSPA2, HSPB8, ID1, ID3, IDH3A, IFI16, IFI27, IFI44, IFI44L,
IFI6, IGFBP6, IL13RA2, IL18, INPP1, IRF9, ISG15, ITGB4, JCHAIN, JUNB, KANK2, KRT17, LGALS3BP, LIMA1, LXN, MAF, MAGED1, MAOA, MFAP5, MICALL1, MICALL2, MLLT11, MLPH, MN1, MOXD1,
MSRB2, MUC5AC, MX1, MXRA7, MYBL2, MYH10, MYRF, NAT1, NMB, NUP85, NUPR1, NXN, OAS1, OAS3, PACSIN2, PALLD, PDGFA, PDLIM4, PFKP, PHLDA3, PLAT, PLAU, PLK2, PMAIP1, POLD4,
PPIC, PPIF, PPP1R3C, PRKACB, PSMB8, PSMB9, PTGER3, PTGIS, PTGS2, QPCT, RAB5IF, RAD51AP1, RADX, RARRES2, RBP1, REEP1, REG1A, RETREG1, RFC4, RFC5, RND3, RPS27L, RPS4Y1, RRM2, RSAD2,
S100A2, SEL1L3, SEMA3C, SESN1, SGK1, SIK1, SLC25A14, SLC25A46, SMCO4, SNAI2, SPATA20, SPINT2, SQOR, SRPX, SULT1C2, TAP1, TAX1BP3, TBC1D9, TBX3, TCEAL9, TCIM, TCN1, TFPI2, TIGAR, TJP2,
TM4SF4, TM7SF2, TNFRSF10B, TNFSF10, TP53I3, TRIM22, TSPAN13, TSPAN8, TST, TUBA4A, TUBB2A, TUFT1, UBR7, UCHL1, UPP1, WSB2, ZNF185, ZWINT

Down-regulated or lower (237):
ABCA3, AGAP1, AGO2, AHSG, ALOX5AP, AMD1, ANKRD10, ANP32E, AOC1, APOA2, ARHGDIB, ARID1A, ASCL1, ASPM, ATP8A1, AURKA, AUTS2, AZU1, BCLAF1, BICRAL, BOP1, BUB1, CALB1, CBX1, CCNF,
CDC20, CDCA3, CDKN1B, CENPE, CENPF, CGA, CHD7, CIT, CLC, CLEC11A, COL2A1, CRABP1, CREBBP, CST7, CTSG, CX3CR1, DDX21, DEPDC1, DLGAP5, DOCK10, ECPAS, EEF1D, EEF2, EIF3E, EIF3H,
EIF4B, ELANE, ELF5, EML4, EN1, ENG, EREG, ESR1, FABP1, FABP7, FAR2, FCER1G, FNDC3B, FOLR1, FOXJ3, FTO, FUBP1, G3BP1, GAB2, GABPB1, GABRP, GLDC, GNA13, GPATCH8, GPBP1L1,
GPSM2, GTPBP8, HBD, HEATR1, HEY2, HIPK3, HMG20B, HMGB1, HMGB2, HNRNPA0, HNRNPA2B1, HNRNPA3, HNRNPH1, HNRNPR, HSPA1A, HSPE1, IARS2, IL7R, IMPDH2, IRX5, KCNJ2, KIF14, KIF20A, KIF4A, KLHDC8A,
KLRC3, KPNA2, KPNA6, LAPTM5, LBR, LMAN1, LMNB1, LSM7, MAGEA12, MAGEA3, MAGEA6, MAMLD1, MAP4K4, MAP7, MARCKS, MBNL1, MBP, MDN1, MRPS28, MS4A3, MSL2, MTDH, MYB, MYBL1, MYC,
MYLIP, NAA15, NEK2, NES, NF1, NOLC1, NOP53, NOP56, NPM1, NR2F2, NRF1, NTRK2, OLFM4, OLR1, OPHN1, PABPC4, PCDH9, PEG10, PHIP, PIMREG, PLAC8, PLCB1, PLIN2, PLK1, PMP22,
PODXL, POLG2, PPBP, PPP2R5E, PRG2, PSRC1, PTP4A2, PTPRA, PTPRD, PTTG1, PTX3, PUF60, RAD21, RAP2A, RBM6, RESF1, RHOBTB3, RLF, RMND1, RNASE2, RNF24, RPIA, RPL14, RRS1, S100A12,
SAMSN1, SATB2, SCD5, SCGB1D2, SCRG1, SEC62, SEH1L, SELENBP1, SEMA4C, SETD2, SF3A2, SFPQ, SFTPB, SFTPC, SLC1A3, SLC26A2, SLC29A2, SLC2A3, SLC5A6, SLC7A11, SMARCE1, SNRPD1, SNTB1, SON, SOX10,
SP2, SP3, SSBP3, STAG1, SYNCRIP, TAF15, TANK, TARP, TBL1X, TBL1XR1, TF, TFF3, TFPI, TGFBR3, THOC7, TKT, TLK2, TMEM158, TMEM87A, TOP2B, TPX2, TRIM44, TRPS1, TTK, UBR5,
UBXN7, UGT8, UQCRH, USP7, VPS28, VTCN1, XPO7, YWHAB, YWHAE, YWHAZ, ZC3H4, ZHX2
